Gene list: WEE1 knockdown 96h A375
Species: Homo sapiens
Database: Enrichr library L1000 Kinase and GPCR Perturbations
Set type: genes differentially expressed after knockdown, knockout, mutation or overexpression of the named gene
Resource: https://clue.io/

Up-regulated or higher (300):
S100A6, CC2D1A, BMP15, SERPINA1, TRIM62, FGF6, LRPAP1, ATOSB, LIG4, IGF2BP2, PLCB3, SAFB2, KRTAP1-3, GRIA4, C1orf159, FOXN3-AS2, DDR1-DT, MBL1P, CLCN7, CLCN1, MIP, PLA2G15, PSMD9, DHX57, ZNF254,
KLHL18, FLJ11292, DRG2, PPP5C, IGF2-AS, KCNJ5, RAP1GAP, LDHB, GRM7, MELTF, TEX13B, SLC25A22, HRK, LARGE1, PITX3, DSCR4, ATP6V0B, ZBTB17, ZFHX2, CEP162, PLA2G2F, PVR, RBPJL, GEMIN7, GAB1,
CD22, YJU2B, CHRND, LMAN2, NIT1, CRYBB2P1, LINC00588, SNX13, TAS2R7, GLP1R, MED27, CYSLTR2, SIGLEC7, PDZD7, MOGAT2, LOC57399, CIITA, BECN1, KANK1, NR2E3, HIVEP3, DRAP1, TAF1C, KCNA10, PAX8,
BLCAP, RFX3, TLL2, HPS1, FBXW10B, PCDHA3, KIF25-AS1, H2BC3, P2RX3, ARHGEF4, SPIN2A, GALK2, RER1, LZTR1, IFNA2, NTNG1, WDR3, CIAO3, TSSC4, GPR135, EBNA1BP2, NENF, SLC35F6, CPLANE2, MC5R,
LOC100130741, CTAGE11P, IFNA10, HSD17B10, ID2, TEX12, THOC5, FSCN2, SIGLEC8, ILK, GM2A, MTSS2, THAP3, ATXN3L, GRN, ZNF235, KSR1, ELP3, ELL, LMX1B, TUBA8, ARFIP2, RUSC2, KIF26B, PEX16,
SPACA1, TBX1, ASMT, DRD3, IFT54, TM9SF4, RPS19, SGTA, POU3F1, AVPR2, KDM4A, OCM2, HS2ST1, ID2B, HLA-DRA, HLA-DOA, POFUT2, CTSL, SLC4A5, B9D2, SCAND2P, TP53AIP1, MTHFR, TMEM8B, TACR1,
DOHH, F2RL2, CASR, RPN1, RUNX2, GMIP, HLA-DRB4, ZNF576, CCT8L2, APC2, NEUROG3, TSGA10, RAB7A, MATN1, TPP1, ST20, SNAPC3, NCLN, PHAF1, KCNA2, ADARB2, FAT1, CD180, PES1, PHLDB1,
ASIC2, SLC25A14, DUSP21, UNC45A, RAPSN, ZFP36, POFUT1, ADGRB1, TRPM1, SLC25A30, NFKB2, THPO, BTRC, ULBP1, ZNF768, NPVF, TREML2, NECTIN1, PKD1L1-AS1, PDX1, H2BC15, MTMR7, GPC1, TRO, EMC1,
LOC51145, IBA57, CD2BP2, OR3A2, C5AR2, ZNF79, LAMB4, ZNF224, TEX13A, CHD5, ZBTB7A, VENTXP1, CLBA1, EGF, CSPP1, PROS1, GTPBP10, SMAD5-AS1, SQSTM1, KLF8, PMCHL1, VPS41, PSORS1C1, KIR2DS4, PRDM9,
VIM, LPAL2, ZNF335, PPP2CB, LOC100131298, HECW1, MGAT3, RANBP3, CDH9, SLC12A4, SLC38A7, EXT2, CHRNA10, PDHX, ASIP, ARMCX4, HABP4, POU2F3, TBX5, C1orf50, RHBDD3, P3H1, ZNF407, EIF2B5, ALAS1,
PLOD3, PVT1, HEXA-AS1, HERC2P3, CHEK2, CRYGA, IL25, HEXA, NPAS1, MAGEL2, BIRC7, CACNG2, KIAA0753, LATS1, RECQL5, OR2H2, ZPR1P1, TCL6, MYO7B, GAA, BEST1, CDK5R1, SLC66A1, PACC1, CRELD1,
GBX2, KDM4C, BTK, CTNS, RAG2, EPS15L1, PLA2R1, RPS6KA6, CACNA1G, NEU3, CCND1, HGC6.3, TECTA, PTPN1, LPAR2, DHX38, BFSP2, HAP1, KCNQ4, FLJ13224, TMEM50A, ELAC2, PIN1P1, DCC, ADRA1A

Down-regulated or lower (300):
SPAG7, ADAM20, RPA1, DUT, INPP4A, AARS1, DYRK1A, PAICS, CENPM, DTX2P1-UPK3BP1-PMS2P11, CSTF1, THRA, MATR3, AUNIP, PPP2R2A, CNOT9, POLA2, GPR85, ACBD4, ATF1, TPSD1, CHAF1A, CENPF, CCNA2, MCM10,
CSE1L, OR7C1, SLC25A4, RPSA, SHMT1, GRID2, RBM14, FOXM1, PCBD1, S1PR2, FIS1, GABRR1, MAP3K14, HNRNPA3P1, TBCD, SUV39H1, RPL23A, ZNF250, RAD9A, HJURP, NEIL3, UBE2C, NOCT, CENPS, TROAP,
ITGAE, MADCAM1, RPL30, LBR, RNASEH2A, LIG1, FUBP1, RPS24, TPGS2, BRCA1, NFATC4, STRADA, GMPPB, KIAA0509, LOC100288594, PSIP1, MTNR1B, PRIM1, BRS3, IL17A, SETD2, HIGD1B, SLCO1A2, RPS15A, SLCO5A1,
NCAPD2, NF1, RPS10, EHMT2, FOXN2, CD5, KCNH6, MYBL2, CHAF1B, LUC7L2, PRO2964, KIF20B, MYT1L, CLOCK, GLRA1, RPL13A, TRAP1, MBD2, AURKA, GPR31, NCAPH, PCMT1, GMEB1, CAMKK2, RPL15,
LPAR4, LGALS13, HADH, ZNF16, VPS28, UBAP2L, USP1, FBXO21, MCM3, RPS3, ESPL1, COPZ1, VPS13A, OSGEPL1, MKI67, ACTG1, HDAC6, KRT19P2, SCIN, GMNN, USP2, DMC1, NUP54, RPL17, SOX2,
MDC1, HDAC2, SEC24D, RAB27A, RPS2P45, DTX3, IL21, BBIP1, SFI1, PRUNE1, NKX3-1, DDX54, AAAS, TCEA2, MRPL19, JADE2, RHOA, SMC2, ELOVL6, DLD, TRAIP, COQ8B, ANAPC15, USH2A, PMS2P3,
ATG10, PKMYT1, KIF20A, TRIM14, NCAPH2, MIS18A, B3GALT5, ERCC8, WSCD2, MELK, ST8SIA3, KHDC4, SLC5A12, CEP55, RPL9, KIF2C, PARP1, SUZ12, ZBTB1, NACA, SPATA2, EEF1G, TMA7, CENPA, SMC3,
CUTC, XPO1, KANSL2, HMGB3P1, RPS3A, ADI1, TRPC7, RACGAP1, LSM4, NUDT7, RNF138, DCTD, TRIP13, LOC100506571, RAD51D, TOP2A, IARS2, NUP88, TIAL1, ING3, WDR48, CDK7, SMC4, RPL21, DSN1,
STMN1, ATP5MC2, MSH6, METAP1, VPS53, PARP2, LOC647070, ANP32E, PMS2P1, RPS27, BIN3-IT1, SPDL1, BAG3, PLK4, IFT25, OPRM1, EEF1A1, POU6F1, BLVRA, CPSF1, NT5M, CFL1, KLHL27, IGHG1, SIVA1,
KHK, BZW1, COASY, BMP10, PTGIS, SPAG5, AAK1, PGAM1, XRCC5, OR7A17, PYCR3, ASPM, HCG4, RFWD3, CACYBP, PAXIP1, SMNDC1, CNNM3, U2AF2, BUB1, ABCB8, SORBS3, PHGDH, KIF18B, PLK1,
BTG4, RAD51, RPS29, CCNB2, SMARCC1, ADAR, RPL27, RPLP1, GTSE1, SLC11A2, KMT2A, PDS5A, SKP1, USP22, ATF7, PIK3R4, EBP, RPS4X, ASF1B, KIF2A, KIF15, ADCK2, PTGES3, DDX46, KIF11,
BIRC5, RPA2, VDAC3, MON2, GAPDH, CDT1, TBC1D2B, RPS15, TIMELESS, RPS13, DNMT1, HMMR, CDK13, AURKB, CDK1, RPL32, APBA1, LGALS8, USP19, HIRIP3, CCNB1, UBP1, PBRM1, PPIA, ELK4
